CRCGN015_HEPG2_48H:A23
Homo sapiens, Harmonizome dataset Carcinogenome Chemical Perturbation Carcinogenicity Signatures

(4-chloro-2-methylphenoxy)acetic acid 35.53 um perturbation at 48 h in HEPG2 (Carcinogenome)

Set type: small molecule perturbation
Association: gene-small molecule perturbation associations by differential expression of gene following small molecule perturbation
Measurement: gene expression by L1000 assay

Increased expression (7):
- PLSCR3 (phospholipid scramblase 3)
- HOXA10-HOXA9 (HOXA10-HOXA9 readthrough)
- HOXA10 (homeobox A10)
- RAB31 (RAB31, member RAS oncogene family)
- NUDT9 (nudix hydrolase 9)
- METRN (meteorin, glial cell differentiation regulator)
- PMM2 (phosphomannomutase 2)

Decreased expression (8):
- CNDP2 (carnosine dipeptidase 2)
- TM9SF3 (transmembrane 9 superfamily member 3)
- TNFRSF21 (TNF receptor superfamily member 21)
- MT1X (metallothionein 1X)
- RNMT (RNA guanine-7 methyltransferase)
- CD2AP (CD2 associated protein)
- ABCC5 (ATP binding cassette subfamily C member 5)
- MACF1 (microtubule actin crosslinking factor 1)
